Set: CPC009 MCF7 6H-wortmannin-10.0
Species: Homo sapiens
Database: Enrichr library LINCS L1000 Chem Pert
Set type: genes differentially expressed after treatment with a drug or compound
Resource: https://clue.io/

Up-regulated or higher (77):
- ABI2 (abl interactor 2)
- ACSF2 (acyl-CoA synthetase family member 2)
- ADCY3 (adenylate cyclase 3)
- ADCYAP1 (adenylate cyclase activating polypeptide 1)
- ADGRL4 (adhesion G protein-coupled receptor L4)
- AK2 (adenylate kinase 2)
- AKAP13 (A-kinase anchoring protein 13)
- APBA1 (amyloid beta precursor protein binding family A member 1)
- APOF (apolipoprotein F)
- APRT (adenine phosphoribosyltransferase)
- ARHGEF18 (Rho/Rac guanine nucleotide exchange factor 18)
- ARL4C (ARF like GTPase 4C)
- ARRB2 (arrestin beta 2)
- ATXN7L1 (ataxin 7 like 1)
- BIRC2 (baculoviral IAP repeat containing 2)
- CACNA1D (calcium voltage-gated channel subunit alpha1 D)
- CACNA1G (calcium voltage-gated channel subunit alpha1 G)
- CAMK2B (calcium/calmodulin dependent protein kinase II beta)
- CAPN10 (calpain 10)
- CBLL1 (Cbl proto-oncogene like 1)
- CCKBR (cholecystokinin B receptor)
- CCL25 (C-C motif chemokine ligand 25)
- CCNA2 (cyclin A2)
- CDKN2A (cyclin dependent kinase inhibitor 2A)
- CDKN2D (cyclin dependent kinase inhibitor 2D)
- CFH (complement factor H)
- CHN2 (chimerin 2)
- CLASP2 (cytoplasmic linker associated protein 2)
- CLEC4A (C-type lectin domain family 4 member A)
- COA1 (cytochrome c oxidase assembly factor 1)
- COPS8 (COP9 signalosome subunit 8)
- CS (citrate synthase)
- CSF3R (colony stimulating factor 3 receptor)
- CYLD (CYLD lysine 63 deubiquitinase)
- DHCR7 (7-dehydrocholesterol reductase)
- DKFZP434A062 (uncharacterized LOC26102)
- EBP (EBP cholestenol delta-isomerase)
- ECD (ecdysoneless cell cycle regulator)
- EI24 (EI24 autophagy associated transmembrane protein)
- ELAC2 (elaC ribonuclease Z 2)
- ELP4 (elongator acetyltransferase complex subunit 4)
- ETV2 (ETS variant transcription factor 2)
- FAM184A (family with sequence similarity 184 member A)
- FBXO9 (F-box protein 9)
- FRS2 (fibroblast growth factor receptor substrate 2)
- GAR1 (GAR1 ribonucleoprotein)
- GPAA1 (glycosylphosphatidylinositol anchor attachment 1)
- GPER1 (G protein-coupled estrogen receptor 1)
- GTF2H3 (general transcription factor IIH subunit 3)
- GUF1 (GTP binding elongation factor GUF1)
- H2BC8 (H2B clustered histone 8)
- HERC5 (HECT and RLD domain containing E3 ubiquitin protein ligase 5)
- HIGD1B (HIG1 hypoxia inducible domain family member 1B)
- HIGD2A (HIG1 hypoxia inducible domain family member 2A)
- HK1 (hexokinase 1)
- HNF4G (hepatocyte nuclear factor 4 gamma)
- ITPR1 (inositol 1,4,5-trisphosphate receptor type 1)
- KCNQ1 (potassium voltage-gated channel subfamily Q member 1)
- LOXL1 (lysyl oxidase like 1)
- MLEC (malectin)
- MYCBP2 (MYC binding protein 2)
- NOTCH1 (notch receptor 1)
- NR0B1 (nuclear receptor subfamily 0 group B member 1)
- NR0B2 (nuclear receptor subfamily 0 group B member 2)
- NRG1 (neuregulin 1)
- NVL (nuclear VCP like)
- PAGR1 (PAXIP1 associated glutamate rich protein 1)
- PKIG (cAMP-dependent protein kinase inhibitor gamma)
- PPCDC (phosphopantothenoylcysteine decarboxylase)
- RAB3GAP2 (RAB3 GTPase activating non-catalytic protein subunit 2)
- RELB (RELB proto-oncogene, NF-kB subunit)
- RTCB (RNA 2',3'-cyclic phosphate and 5'-OH ligase)
- SORBS3 (sorbin and SH3 domain containing 3)
- SYNE2 (spectrin repeat containing nuclear envelope protein 2)
- TLCD3A (TLC domain containing 3A)
- TRIM13 (tripartite motif containing 13)
- UTP25 (UTP25 small subunit processome component)

Down-regulated or lower (57):
ABCG1 ACAA1 ACO2 AFF1 AP1M2 APBB2 ARPP19 ATP4A ATP5MJ ATP6V0E1 BAHD1 BCL6 BEX4 BNIP3 BSPRY C2orf72 CACNA1I CAMK2A CCL17 CCND3 CLCNKB CNR1 COL4A3 COL6A1 CRYZL1
DEPDC5 DKK3 DRAM1 EED ESRRA FBXO9 FTCD GABBR1 GNAI3 GOLGB1 GPC4 HDC HLF HLTF HSPH1 IARS2 KCNS3 KIF14 LPGAT1 MELK MTCL1 NREP NUSAP1 PKLR PLXNA1
PPP2R5A RNH1 SERPINA6 URI1 XPNPEP2 YRDC ZNF148
